Organism: Homo sapiens
Source: Enrichr library Disease Perturbations from GEO
Set type: genes differentially expressed in disease samples or models against controls
Resource: http://www.ncbi.nlm.nih.gov/geo/

Up-regulated or higher (269):
ABRACL ACADVL ACTB ACTG1 ACTR3 ADD3 ADM AGR2 AKR1C3 ALDH18A1 ALDH2 ALDH9A1 ALDOA ANP32E ANXA1 ANXA2 ANXA2P2 ARL6IP1 ARPC3 ATP1B1 ATP1B3 ATP5F1A ATP5F1B ATP5F1C ATP5MK
ATP6V0E2 BEX5 BNIP3 C12orf75 C3 C4BPA CALM1 CAPN6 CAPS CCDC6 CCL20 CCNA1 CCNB1 CCT3 CD24 CD63 CDH1 CDK2AP1 CEBPB CFL1 CKS2 COL4A1 COX6B1 COXFA4L3 CRELD2
CTSB CTSV CXCL14 CYAT1 CYFIP1 DAP3 DBI DCAF6 DDIT4 DDX21 DKK1 DSP DYNLL1 E2F3 EEF1G EIF4A1 EMX2 ENO1 ENOPH1 EPCAM EPRS1 ERH ERO1A F11R FAT1
FCGBP FTH1 FTH1P5 GALNT7 GAPDH GARS1 GGCT GNG5 GNPNAT1 GOT2 GPCPD1 GPI GPRC5A GTF3C6 H2AZ1 H3P6 H4C3 HDGF HEBP2 HES6 HEY1 HILPDA HK2 HLA-A HLA-C
HLA-DMA HLA-DMB HMGB2 HMGN1 HNRNPA3 HNRNPAB HOXB2 HOXC6 HP HSD17B10 HSP90AA1 HSP90B1 HSPA1B HSPB1 HSPD1 IARS2 IER3 IFITM3 IGHG2 IGK IRF2BPL IVNS1ABP JPT2 KANK4 KARS1
KPNA2 KPNB1 KRT18 LBR LCN2 LDHA LEFTY1 LINC00621 LOC100507625 LRIG1 LTF MAL MARCKSL1 MEIS2 MELK MGST2 MIF MKNK2 MLPH MT-ATP6 MT-CO1 MT-CO2 MT-ND2 MT-ND3 MT-ND4
MTIF2 MUC1 MYO5C NACA4P NARS1 NCOA7 NDRG1 NDUFA1 NDUFA12 NDUFS6 NEAT1 NET1 NFKBIZ NME1 NME1-NME2 NQO1 NUCLEOLIN NUP107 NUSAP1 ODC1 ORC6 P4HB PABPC1 PABPC3 PARK7
PCLAF PDIA3 PDIA4 PDIA6 PDLIM1 PEBP1 PFKFB3 PGAM1 PIGR PIK3R1 PLOD2 PPIA PPIB PRDX1 PROM1 PSAP PSMA4 PTMA PTP4A2 PTPRO RAB13 RAC1 RAN RBBP7 RCC2
RHEX RHPN2 RNF183 RPL4 RPL8 RPN2 RPS3 RPS6 RRM2 RTN4 S100A10 SCGB2A1 SCGB3A1 SCP2 SDCBP SEC61B SEMA4B SEPHS2 SERPINA3 SFN SLC25A3 SLC25A5 SLC25A6 SLC26A2 SLC40A1
SLPI SMS SNRPD3 SNRPG SOD1 SOX4 SPCS1 SPCS2P4 SPINT2 SPP1 SRP9 SSR2 SSR4 STK24 TACSTD2 TALDO1 TAX1BP3 TDG TFF3 TFRC TGFBI TMED9 TMSB10 TOP1 TPI1
TRIM2 TSPAN13 TSPAN8 TUBA1B TUBA1C TUBB UBB UCP2 UFC1 UQCRC1 VAV3 VDAC2 VEGFA VPS37C WDR45B YBX1 YWHAG YWHAZ ZWINT

Down-regulated or lower (331):
RBM39, RPL17, CDK5RAP3, RPL7, ENPP3, PDGFRA, SGSM2, DYNC1I1, JUN, GASK1B, CTSH, BTAF1, RPL27, PABPC4L, LAPTM4A, SPATA20, RPL41, DUSP2, ZNF266, ATF3, GPX3, TOMM7, PAM, COL3A1, SPIN4,
NPTN, RPL9, PRNP, RPL10A, CPED1, CCN1, CRISPLD1, ID4, DCN, IRS1, PGRMC1, PPT1, ID3, CYP26A1, RBL2, FAM156B, LIMS3, RPS7, PFDN5, TMEM263, EGR1, LOC728825, SMIM10L2B, PNISR, METTL3,
PKD1P1, MIR23AHG, SUMO2, TWSG1, HMGN2, HNRNPA1, RPL11, ANXA3, JUND, ERRFI1, TRIM22, MAT2A, FOSB, ZNF322, PAMR1, ALDH1A2, OLFML3, PLPP1, NSUN5P2, ID2B, RPL35, TSC22D1, TMSB4X, SELENOP, PDGFD,
FAM169A, GOLGA8H, CXCL12, SRSF6, MXRA7, RPL35A, LRRC47, RESF1, ATRAID, TUBA1A, RPSA, COPB1, NBPF15, MICU3, BEX3, ST13, ARLN, TMEM200A, ENOSF1, RBIS, SRSF2, WIF1, RPS27, CTSF, LEPROT,
COL1A2, KLF4, TFPI2, GABRP, NSA2, FAU, RPS15A, ANKRA2, MAFF, GABARAPL1, BEX2, SHLD2, LUC7L3, SPSB3, TNFSF10, SCGB1D2, PCDH18, SEC62, COL27A1, ADAMTS8, C19orf33, RPL27A, TIMP2, GPRASP2, KLF6,
TM2D3, ADA2, IGFBP7, RPS14, NDN, NTN4, NORAD, TMEM101, PI4KAP1, KLHDC2, GOLGA8A, RPS21, F3, PAPSS1, BEX1, FYB2, CIRBP, SKP1, RPS11, CDIPT, SNHG6, OGT, MMP26, MICU2, SRSF5,
EEF1A1, RPS29, SOX17, TMA7, RPL22, GLO1, STARD3NL, GAS6, RPS24, ANAPC4, MRPS21, RPL34, USP53, HMGN3, MAP3K1, MATN2, TCF4, TOP2B, CD81, RPS18, MORF4L2, LIMS3-LOC440895, IFT25, NOTCH2NLA, GOLGA6L5P,
ZRANB2, NBPF11, GBE1, RGL1, NR2F2, FAM8A1, RPL5, RPL19, EEF1B2, AMT, XIST, TGFBR3, PEG3, OFD1, RPL21, ZMAT1, STX18, RPS25, ZNF83, RPL29, TMEM123, ZFP36, CCN2, RNF11, RPS9,
VMP1, TMEM230, RPL23A, RPS20, RPL24, CDC16, NDNF, PTTG1IP, P2RY14, REEP5, SNRPD2, FOS, ZFP36L2, RPL38, SLC39A6, EIF3L, DMTF1, MSANTD2, RPL37A, DDX17, RCN1, BMI1, RPS8, CNTN3, RPS16,
MAGED2, RPL15, SGK1, CCNL2, THUMPD1, RND3, TTC14, BTBD6, LUM, SMAD9, MYLIP, ACSL5, RPS23, RPL39, TXNIP, RSRP1, TPD52L1, CSRP1, PAN3, C2CD5, RPL31, AMOTL2, KCTD12, ST3GAL5, UCA1,
PCNP, RPL13, RPS5, KLF10, LOC100131564, MTLN, IL1R1, LOC100505776, ARMCX1, SRSF11, ARMCX6, GLTP, SRSF7, FGF9, ACTA2, SDR39U1, MMP7, ARGLU1, RPL30, RPS3A, RPS17, H3-3B, NOP53, TCEAL4, MSX1,
ID2, GJA1, ITM2B, ARRDC4, PGGHG, HIF1A, SPARCL1, LOC100506948, CRNDE, RPL13AP6, MTCH1, RPS13, MYADM, EBAG9, RXFP1, TSPYL4, WNT5A, C16orf89, RSL24D1, MORF4L1, TCIRG1, RPL32, DUSP1, RBM24, ENPP2,
AP3S1, ENTREP1, MGC70870, EIF4A2, OSR2, NBPF14, RPS14P3, HERPUD1, SAT1, SFRP4, CLK1, MICA, SACM1L, RPS27A, FGFR3, RASD1, RBBP8, EIF3E, VPS51, RPL13A, DUT, SF3B1, TPM1, SIDT2, UBE4A,
DMXL1, DLX6-AS1, IFT20, HNRNPH1, PLAGL1, SDHAP2

Set: endometrial cancer DOID-1380 human GSE17025 sample 844
Study: GSE17025
